Organism: Homo sapiens
Source: Harmonizome dataset LINCS L1000 CMAP Signatures of Differentially Expressed Genes for Small Molecules
Set type: small molecule perturbation
Association: gene-small molecule associations by differential expression of gene following small molecule perturbation
Measurement: gene expression by L1000 assay

Increased expression (34):
1060P11.3, AEBP1, BAX, BTG2, CAV1, CDKN1A, CFD, COL11A1, CP, DDIT4, DKK3, DPYSL3, DUSP1, EPAS1, FEZ1, FN1, GOLGA8B, H2BC21, IL7R, JAG1, KYNU, LEF1, MAN1A1, NACC2, NCAM1,
NPTX2, OLFM4, S100A8, SFRP4, SORL1, TP53I3, XIST, ZMAT3, ZNF91

Decreased expression (37):
CHEK2, SUV39H1, UBE2C, TMEM14A, NDUFB6, POLE2, FABP5, ENPP2, UBE2A, CCNA2, NXT2, PSMD10, GNE, TOP2A, ANK3, TCN1, EVL, NPR3, PLK1, IFIT1, BNIP3, TCF4, CIT, CDK1, TFF3,
IMPA2, ZWINT, UGCG, KDM5D, STMN1, CDCA4, CXCL14, GTF2H5, PRC1, MAP7, SUB1, DEFB1

Gene set: BRD-K22546959_N-(4-(4-chloro-6-(3-methyl-1H-pyrazol-5-ylamino)pyrimidin-2-ylthio)phenyl)cyclopropanecarboxamide CT-07_MCF7_24.0_h_10.0_um
